# Mycobacterium tuberculosis (MTB) H37Rv Macrophage 4hr GSE67427

Organism: Homo sapiens
Source: Enrichr library RNA-Seq Disease Gene and Drug Signatures from GEO
Set type: genes differentially expressed between conditions of a GEO RNA-seq study
Resource: http://www.ncbi.nlm.nih.gov/geo/

Up-regulated or higher (492):
NDUFA11, CD82, PARP12, TRIP10, RPS16, CHI3L1, UPP1, FKBP1A, LILRB3, EFHD2, BTG2, SLC16A10, SBNO2, FOSL2, DDIT4, KCNN4, TXN, FNIP2, MAP2K3, CCL22, IRF1, MT1L, CSF2, RPS24, RPS4X,
CD274, RBM17, COXFA4L3, MARCO, PSMB3, ADGRE5, NIPAL4, MIF, RPL41, RPS27A, BCL2A1, NME2, MYL6, MTRNR2L8, DNAAF1, RPL14, CD83, CFLAR, EIF3C, RPL34, ATF3, GSTP1, RPL12, C1QTNF1, LCP2,
APOC1, NINJ1, PLAU, XBP1, RPL32, CCL3L3, EIF6, CD55, CCL4, CD63, UBXN11, UBB, SERPINB1, DPP7, N4BP2L1, FAM107B, CYBA, EHD1, RPL13, RPL9, TNFSF9, EEF1G, P2RX7, WTAP, PTPN1,
TGM2, RHOF, HBEGF, PSME2, JUNB, CEMIP2, RPS26, NOP10, LGALS3, NDP, PSMB10, CSF3, PFDN5, PTX3, CXCL3, LITAF, S100A9, MT1X, RACK1, RPS21, CSRNP1, TNFRSF18, CASP1, ADA, PNRC1,
GAL, MTRNR2L11, MATK, RPS3A, RPL36, BTG1, PLK3, TSPO, CYRIA, TNFRSF14, IL4R, RPLP0, CTSK, MT1E, RPL3, ALAS1, CISH, P2RX4, HLX, BHLHE40, PNP, RCAN1, CCL5, CXCL5, ELOB,
RNASE1, BCL3, TFRC, DUSP2, RGS1, S100A6, IL7R, ARID5A, TNIP1, IL6, RGS16, EPOP, BIRC3, OSM, BST2, RGS2, EIF3K, PIM1, S100A11, EMP3, DPYSL3, GBP1, BACC1, RPL38, RFTN1,
EBI3, NFKBIA, SMIM3, COX6B1, RPS6, RPS29, HIVEP2, RPL7A, AC016739, RPS12, CD44, RPL8, ABTB2, NAMPTP1, GREM1, ETS2, VAV1, RPS14, VCAN, SLC7A5, RPL37, RPL26, NDUFA13, RPS20, BASP1,
SLAMF7, GSTO1, BCL2L1, MGAT1, UBALD2, NDRG1, ADAM19, PVR, CARD16, MPZL1, NDUFS5, ETS1, RPL18, SNX9, RNASEK-C17orf49, RGCC, NDUFA3, ZFP36, TPSAB1, FPGS, MRNIP, MAFF, SLC2A6, ATF4, CXCL8,
HLA-E, TNFAIP2, FCGR2A, RPL13A, NABP1, PFKFB3, DUSP5, RPL36AL, RPS17, RPS7, TAP1, MAP4K4, RPL10, CXCL1, RPL27, CD40, FSCN1, DOT1L, MICALL1, PMP22, MSC, HNRNPC, EIF4A1, SLCO4A1, UBC,
STOM, GRAMD1A, RPL18A, AURKAIP1, RPS2, FLVCR2, EDF1, S100A4, CSF1, ITGB8, ATP5ME, HLA-F, AC012314, MTRNR2L1, HCAR2, COL5A3, CTC-260F20, ATOX1, CCR7, ICAM1, UBA52, RPL21, MMP7, TMSB10, NCS1,
LILRB2, CCL3L1, RPL28, MFSD12, SOD2, RPLP2, SH3BP5, RPS27, RPSA, LIF, CST3, PSMA6, GBP2, ALCAM, PTGS2, RPL23A, KLF6, CYB5R3, HLA-B, ATP5F1E, GLIPR2, ANXA1, RPL29, IL2RA, MXD1,
CASP4, HCST, PPIB, IER3, TYMP, SLC2A3, PFKP, RHOG, CLIP2, CDK5RAP2, TNFRSF9, METRNL, CALM1, SDC4, VIM, MYO1G, UGCG, ADORA2A, ADM, C1orf122, SMOX, EREG, GRINA, SOCS3, CCL8,
MMP19, DUSP1, SNX8, GFPT2, SMS, ZC3H12A, RPL3P4, MMP1, TRAF1, BAALC, RPL24, RPL19, F3, RASSF4, PALM2AKAP2, CLEC4E, PDE4B, RPS10, RPL23, GADD45G, NFKBIE, IL15RA, LILRB4, STAT4, DUSP4,
PLEKHO1, PPIF, TNFRSF1B, LIMK2, LGALS1, NPC1, TSPAN33, GPR132, CD52, NECTIN2, KDM6B, BATF, NDUFV2, RPS5, OPTN, SEMA6B, MCL1, MTND1P23, IL10RA, SCARF1, CSTA, C11orf96, RRP7A, RPL36A, TNFRSF4,
MT1G, RPS11, CLCF1, SNN, RPS25, PSMC1, MCRIP1, ITGAX, GADD45B, THBS1, H3-3B, TPSB2, WARS1, RIPK2, CD300E, CYP27B1, RASSF5, IDO1, TM4SF1, UQCR11, RPS3, TNFAIP3, GPR183, ACTN1, JUN,
USP12, CXCL2, NFKB2, UQCRQ, RPS15, PRDM1, NAMPT, MFSD2A, TNIP3, CTB-63M22, IFI27L2, PLAUR, AQP9, MZT2B, TNF, PPP1R15A, GLUL, RHOC, RPS18, CCL3, G0S2, RPLP1, RAB20, SERPINB2, HSPA6,
LPCAT1, PTPN2, IL10, SERPINB9, BMP1, OGFRL1, PHLDA1, RPL31, VEGFA, TMEM63B, CTD-2192J16, RPS9, MAPKAPK2, SAMSN1, FAU, CCL2, JAK3, RPL11, RHBDD2, AKR1B1, PPIA, MT1F, RPL10A, TSC22D1, SERF2,
ATP5F1D, TRIM25, MT-CO2, PLA2G7, RPL4, APOL3, DYNLRB1, CREG1, EIF1, NR4A1, PDGFB, RPL30, SRGN, SLAMF1, IL3RA, PLSCR1, INHBA, CFD, GMFG, SNRPD2, EEF1D, CDKN1A, HIF1A, GABARAP, TJP2,
STAT5A, TNFAIP6, GM2A, RPL37A, RPL39, AKR1C1, LAMTOR4, CCL20, GADD45GIP1, GK, AC004556, ANTXR2, TP53INP2, IL1A, RPL17, PPARD, CDC42EP2, MT1H, RPL35A, GUK1, SF3B5, SDF2L1, CCL1, LSS, RPS8,
RPS15A, CKB, INSIG1, RPS19, MT1M, MT2A, FTH1, MAP1LC3A, RPL27A, COX4I1, CHMP4B, RPL35, RPS28, PIM3, CTSL, IVNS1ABP, IL1RN

Down-regulated or lower (497):
ABHD12, ABHD2, ABR, AC010970, ACP2, ACSL1, ACTB, ACTG1, ACTR2, ACTR3, ADAM10, ADAM9, ADAMDEC1, ADAP2, ADAR, ADCY7, AGAP3, AHNAK, ALDOA, ALOX5, ANKH, ANXA2, ANXA5, AP1B1, AP1S2,
AP2M1, APLP2, APMAP, APOE, APP, ARF6, ARHGAP30, ARHGDIB, ARHGEF40, ARL6IP1, ARL6IP5, ARPC1B, ARPC2, ARPC3, ARPC4, ARPC5, ARRB2, ASAH1, ASAP1, ATF5, ATP13A3, ATP2A2, ATP2B1, ATP5F1A, ATP5F1B,
ATP6AP1, ATP6AP2, ATP6V0C, ATP6V0D1, ATP6V1A, ATP6V1B2, ATP6V1C1, AZIN1, B2M, BCAP31, BID, BLTP2, BMP2K, BRI3, C1QC, C3, C5AR1, C6orf62, CALHM2, CALM2, CALR, CAMK1, CANX, CAP1, CAPG,
CAPRIN1, CAPZA1, CAPZA2, CAPZB, CCDC88A, CCND1, CCT5, CCT6A, CD14, CD163, CD164, CD4, CD53, CD68, CD74, CD81, CD84, CD9, CDC50A, CERS2, CFL1, CHD4, CHST11, CLEC5A, CLEC7A,
CLIC1, CLTC, CMKLR1, CMTM3, CNBP, COLGALT1, CORO1A, CORO1C, COTL1, CRYBG1, CSDE1, CSF1R, CSK, CSRP1, CTNNB1, CTNND1, CTSA, CTSB, CTSD, CTSH, CTSZ, CXCL16, CYB561A3, CYBB, CYFIP1,
CYP1B1, CYP27A1, CYRIB, DAPK1, DAZAP2, DDB1, DDX17, DDX39B, DDX3X, DDX5, DMXL2, DNAJC5, DNMT1, DOCK10, DOCK2, DOCK4, DOK3, DUSP6, DYNC1H1, EEF1A1, EEF2, EHBP1L1, EIF3A, EIF4G1, EIF4G2,
EIF4H, ELL2, ENG, ENO1, F13A1, FCER1G, FCGR3A, FCGRT, FERMT3, FHOD1, FLII, FLNA, FMNL1, FMNL3, FN1, FNDC3B, FPR3, FTL, FUCA1, FUS, G3BP1, GAL3ST4, GANAB, GAS7, GASK1B,
GCLC, GLG1, GNA12, GNAI2, GNAS, GNB1, GNS, GPNMB, GPX1, GRB2, GRK2, GRN, GSN, GSR, GTF2I, HCK, HCLS1, HDLBP, HEXB, HIPK3, HK3, HLA-A, HLA-DPA1, HLA-DPB1, HLA-DQB1,
HLA-DRA, HLA-DRB1, HLA-DRB5, HMGB1, HMOX1, HNMT, HNRNPA1, HNRNPA2B1, HNRNPA3, HNRNPAB, HNRNPH1, HNRNPK, HNRNPU, HSP90AA1, HSP90AB1, HSPA8, HSPD1, HSPH1, HTRA1, IDH2, IFI30, IFI6, IFNGR1, IFNGR2, IGF2R,
IL17RA, IL4I1, IPO7, IQGAP1, IRAK1, ITGA5, ITGAV, ITGB1, ITGB2, ITGB5, ITM2B, KCNAB2, KCTD12, KIAA0930, KPNB1, KYNU, LACC1, LAIR1, LAMP1, LAMP2, LAPTM4A, LAPTM5, LARP1, LASP1, LCP1,
LDHA, LDHB, LGALS9, LGMN, LHFPL2, LIMS1, LIPA, LMNA, LRP1, LTA4H, LTBP2, LYN, LYZ, M6PR, MACF1, MACROH2A1, MAFB, MAN2B1, MAP7D1, MARCKS, MARCKSL1, MAT2A, MAZ, MBD4, MBNL1,
ME2, MERTK, MFSD1, MINK1, MITF, MLLT6, MMP14, MMP2, MMP9, MOB1A, MORF4L1, MPEG1, MPP1, MRC2, MS4A7, MSN, MSR1, MT-CO1, MT-CO3, MT-ND2, MT-ND4, MT-ND4L, MT-ND5, MT-ND6, MTATP6P1,
MTND2P28, MTPN, MYC, MYD88, MYH9, MYL12A, MYO1E, MYO1F, MYO5A, MYO9B, MYOF, NAGK, NARS1, NBPF19, NCF1, NCF1C, NCF2, NCKAP1L, NCOA4, NFE2L1, NIBAN2, NONO, NOTCH2, NPC2, NPL,
NPM1, NR1H3, NUCLEOLIN, NUMB, OLFML2B, OLR1, OS9, P2RY11, PABPC1, PAPSS1, PCBP1, PCBP2, PDCD6IP, PDE4DIP, PDIA3, PDIA6, PDLIM7, PDXK, PEA15, PEAK1, PFN1, PGAM1, PGD, PGK1, PIK3AP1,
PIK3R5, PKM, PLEC, PLEK, PLEKHB2, PLEKHO2, PLTP, PLXDC2, PLXNB2, PLXNC1, PLXND1, PPP1R9B, PRDX1, PRDX3, PRPF8, PRRC2C, PSAP, PTGES3, PTGS1, PTMA, PTPN12, PTPN6, PTPRC, PTPRJ, PTTG1IP,
QKI, QSOX1, RAB10, RAB31, RAB5C, RAP1A, RAP2B, RAPGEF1, RASA4, RASSF2, RBM3, RGL1, RHOA, RNF130, RNH1, RPL15, RPL9P8, RPN2, RTN4, S100A8, SARAF, SAT1, SCARB2, SCD, SDC2,
SDCBP, SEC22B, SELENOP, SEMA4A, SERBP1, SERINC1, SERPINA1, SET, SF3B1, SFPQ, SGPL1, SH3BGRL, SH3BGRL3, SH3BP1, SIRPA, SLAMF8, SLC11A2, SLC16A1, SLC16A3, SLC25A3, SLC25A5, SLC36A1, SLC37A2, SLC39A8, SLC3A2,
SLC43A2, SLC4A2, SLC6A6, SLC7A7, SLCO2B1, SNX10, SNX2, SON, SPARC, SPG21, SPI1, SPPL2A, SQSTM1, SRRM2, SRSF1, SRSF7, SRXN1, SSH1, ST3GAL1, STAB1, STARD7, STEAP3, SYNCRIP, TBC1D9, TBC1D9B,
TDP2, TFEC, TGFB1, TGFBI, TGFBR2, TGOLN2, TIMP2, TKT, TLN1, TLR2, TM9SF3, TMBIM6, TMED10, TMED9, TMEM119, TMEM138, TMEM176B, TMSB4X, TNS3, TPD52L2, TPM3, TPM4, TPP1, TRAF3, TRIM47,
TRIP12, TTYH3, TUBA1A, TUBA1B, TUBA1C, TUBB, TWF2, TXNRD1, TYROBP, UNC93B1, VASH1, VAT1, VCP, VSIG4, WDR11, WNK1, YBX1, YWHAB, YWHAG, YWHAH, YWHAZ, ZYX

Study: GSE67427
